# azacyclonol-2020

Organism: Homo sapiens
Source: Harmonizome dataset CMAP Signatures of Differentially Expressed Genes for Small Molecules
Set type: small molecule perturbation
Association: gene-small molecule associations by differential expression of gene following small molecule perturbation
Measurement: gene expression by microarray

Increased expression (97):
AGPAT2, ALDH3B1, ALDOB, ANKRD12, APOBEC3C, ATP8B2, B4GALT7, BAZ1B, BIRC7, BMP2K, CACFD1, CACNA1A, CALB2, CD82, CDHR2, CHPF, CKB, CLTA, CNTFR, COMT, CPM, CYP2D6, DNAH7, DNAJC4, DSPP,
DUSP26, EFR3B, ELN, ERN2, EXD3, FADS3, FBRS, FGFR2, FOXP3, GIT1, GNL1, GPX3, GTPBP1, H6PD, HAMP, HTR3A, IGHA1, IHH, INSR, IQCC, KCNJ5, KIF25, KIR2DL5A, LILRB3, LIMS2,
LLGL1, MBP, MED27, MFSD11, MIIP, MOB3B, MT3, MUC5AC, MYF6, MYL6, NCR2, NFKB2, NPEPL1, NR4A1, OMG, OR10H1, OR2H2, PADI1, PLA2G6, PLCG1, PLD2, PLK3, POMT2, PRB1, PRB3,
RAB2A, RAB40B, RAMP1, SCN5A, SFRP1, SLC67A1-AS, SORBS3, SPDEF, STAB2, TMCC2, TRAPPC14, TRIM29, TUBA4B, TUT1, UBTD1, USP7, VGF, VIPR2, ZC3H7B, ZFHX2, ZMYND8, ZNF688

Decreased expression (100):
RUVBL2 TGFBRAP1 ZDHHC4 DBF4B GALNS SLC39A1 RNASEL COG4 CLDN15 PHKG2 TSSC4 PIN1 H1-4 MON1B YIPF1 KLHL21 CERT1 GOLGA3 NAGK HMGB3P1 DPF2 CRYBG3 JMJD4 SLC35H1 BIN2
SNX6 AAAS CD320 WDR41 CCNT1 ERCC2 IRF2BP1 WDR6 COQ9 OSGEPL1 MIS18BP1 USP5 PITPNM1 ASTE1 KIFC1 PTPRCAP FADS2 NCAPH PDSS2 MFHAS1 STARD3 GBA1LP VPS28 FBXL15 C1orf54
CDK5 GPHN SAP30L SLC9A8 MT1HL1 MAPKBP1 FBXW7 PIGN CSTF2 EMC9 MYO9A ACACA DNAJC3 SPR PCTP TAF12 GLB1L2 GMEB1 DHRS7B SAC3D1 UBE2M CACNA2D3 NDE1 CCNL2 ASAP1-IT1
HIRA STYXL1 CTDP1 PLEKHM2 MAGEF1 PALS2 POP7 LAMP5 RAB4B C3 NADSYN1 BCL7C IFITM3 BST1 MYLIP TRMT61B PKN1 MPC1 TRAPPC12 VILL STRA13 OGDH PAGR1 ADAM15 FANCF
